Gene set: CPC014 A375 6H-BRD-U74615290-10.0
Species: Homo sapiens
Database: Enrichr library LINCS L1000 Chem Pert
Set type: genes differentially expressed after treatment with a drug or compound
Resource: https://clue.io/

Up-regulated or higher (37):
- AKIRIN2-AS1
- AKR1A1 (aldo-keto reductase family 1 member A1)
- APMAP (adipocyte plasma membrane associated protein)
- APOOL (apolipoprotein O like)
- ATP6V1C1 (ATPase H+ transporting V1 subunit C1)
- ATXN2L (ataxin 2 like)
- BCL10 (BCL10 immune signaling adaptor)
- BNIP3L (BCL2 interacting protein 3 like)
- CASP1 (caspase 1)
- CCHCR1 (coiled-coil alpha-helical rod protein 1)
- CDC14B (cell division cycle 14B)
- DCAF11 (DDB1 and CUL4 associated factor 11)
- DOCK9 (dedicator of cytokinesis 9)
- EID1 (EP300 interacting inhibitor of differentiation 1)
- FAM13B (family with sequence similarity 13 member B)
- GART (phosphoribosylglycinamide formyltransferase, phosphoribosylglycinamide synthetase, phosphoribosylaminoimidazole synthetase)
- GGCX (gamma-glutamyl carboxylase)
- GP9 (glycoprotein IX platelet)
- HLA-DRA (major histocompatibility complex, class II, DR alpha)
- HLTF (helicase like transcription factor)
- INF2 (inverted formin 2)
- ING1 (inhibitor of growth family member 1)
- IPO7 (importin 7)
- KAZALD1 (Kazal type serine peptidase inhibitor domain 1)
- KCNJ12 (potassium inwardly rectifying channel subfamily J member 12)
- LILRB3 (leukocyte immunoglobulin like receptor B3)
- NPAS1 (neuronal PAS domain protein 1)
- NRSN2 (neurensin 2)
- NRTN (neurturin)
- NXT1 (nuclear transport factor 2 like export factor 1)
- PDE4DIP (phosphodiesterase 4D interacting protein)
- PHC1 (polyhomeotic homolog 1)
- PYY (peptide YY)
- TAX1BP1 (Tax1 binding protein 1)
- TG (thyroglobulin)
- WASHC3 (WASH complex subunit 3)
- ZNF287 (zinc finger protein 287)

Down-regulated or lower (36):
IFNA14, EHMT1, ARPP19, CPNE6, CEP131, BCR, UBE2J1, PSMB10, AAGAB, IGFBP1, PCLAF, YJU2, CTNNA1, CAPN9, CHD8, CYLD, COPS7B, LMX1B, DAXX, PPIG, CD44, PPIE, CRCT1, LIG3, FBXO38,
DBI, ATP7A, ACSBG1, CYP2A7, ETF1, CCL5, UGGT1, RFX5, CAPN10, COPS8, PTPN1
